Set: RDX
Species: Homo sapiens
Database: Harmonizome dataset LINCS L1000 CMAP CRISPR Knockout Consensus Signatures
Description: radixin. Radixin is a cytoskeletal protein that may be important in linking actin to the plasma membrane. It is highly similar in sequence to both ezrin and moesin. The radixin gene has been localized by fluorescence in situ hybridization to 11q23. A truncated version representing a pseudogene (RDXP2) was assigned to Xp21.3. Another pseudogene that seemed to lack introns (RDXP1) was mapped to 11p by Southern and PCR analyses. Multiple alternatively spliced transcript variants encoding different isoforms have been found for this gene. [provided by RefSeq, May 2012] (NCBI Entrez Gene Database, 5962)
Link: https://ncbi.nlm.nih.gov/gene/5962
Set type: gene perturbation
Association: gene-gene associations by differential expression of gene A following perturbation of gene B
Measurement: gene expression by L1000 assay

Increased expression (249):
SSBP2, GNAS, RPS4Y1, PRKCA, SORL1, CYP4B1, LGALS3BP, MAGEA3, DPYD, MBOAT7, CDH3, KANK2, SPRED2, PEG10, MAOA, KRT7, ZFP36L1, MGP, A2M, ENO2, TGFBI, ADGRL2, PTCH1, TNS3, SOBP,
ASAP1, PDE8B, GPC3, PDGFC, SLIT2, AKR1B10, S100A2, TMX4, AGR2, DMD, C7, SASH3, KDM5D, SPTAN1, EPHX1, PLCE1, ITGA3, SEMA3C, DHRS2, UBXN7, ITPKB, TTC3, NACC2, PAK1, BST2,
PBX3, TREM1, BCHE, TUBB2B, DDR2, SPARC, MPPED2, APLP2, SFTPB, FBP1, NR2F1, ABCC3, IGFBP5, LMO3, TGM2, SFRP1, KPNB1, KCTD12, LRP4, CES1, SMARCA1, TAGLN2, CTSH, GABRE, FGG,
CADM1, CSRP3, ZMAT3, LAPTM5, COL4A6, ANOS1, ENTPD1, RASSF2, SERPINA1, IFI44L, ADAMTSL3, ALDH2, PKD1P1, PARP4, C5AR1, MTARC2, PDZD2, VNN2, NPIPA1, PLBD1, ARHGDIB, NES, FUCA1, ITM2A, LPIN2,
ZDHHC6, AUTS2, COL4A5, RERE, SFTPA2, JADE1, CYTH1, GBP2, SCNN1A, CD53, TNS1, LRRFIP1, DCBLD2, MS4A1, COL6A1, MAP1B, LIMCH1, GPI, PGD, NID1, BCL3, PLOD1, LTA4H, MAN1C1, ATXN1,
PGC, NFIB, SYT11, TMEM131L, DIRAS3, RIOX2, TLN1, GTF2H2B, IQGAP2, IGSF3, SPTBN1, GALNT2, CD151, CEBPA, POU2AF1, LEF1, FLNA, PDE3B, ORM1, FEZ1, CDH2, RRBP1, SYBU, PRKDC, GANAB,
NEBL, SCGB1A1, TNIK, DVL3, CENPF, ARHGEF6, WNK1, ZNF589, FAM168A, SMYD2, ACP6, CAPZB, USP34, SELL, PBX1, BPIFA1, PCDH9, WWOX, ALB, CDC42EP4, ID3, LAMP3, TAOK3, ARHGEF40, MAGEA12,
SEPTIN9, NCAM1, EIF4G1, PNMA2, SFTPC, MATN2, ALAD, ALDH5A1, STAT3, G6PD, RBM34, EPHB2, NELL2, ZNF281, SNX1, ALDH1A3, DHRS3, AHCYL2, AFP, FBXW2, CCNI, SRSF1, C1QL1, ZFHX4, SELENOP,
PLCB1, CS, EYA2, SIRT3, LTF, EIF2AK2, MOXD1, RBM5, IKBKE, VWA8, NBEA, NDRG3, TNC, IFI16, TBL1X, GABBR1, DHFR, IL2RG, JADE2, NCOR2, ASPH, GIMAP5, ARAP3, MKI67, SLC7A1,
KLF7, VAMP1, MAL, GALNT12, FNBP1, GPM6B, LPXN, SERINC5, TGFBR2, NIPBL, EIF1AY, MTARC1, HUWE1, NKX2-1, SORD, SEPTIN6, PCYOX1L, SLC7A7, OSMR, FGA, FOXN3, SET, SLC35E1, MARF1

Decreased expression (248):
MAP7, CHAC1, CXCL14, MMP1, COMP, NNMT, S100A8, SGK1, TFF1, FST, CA2, PERP, PROM1, TNFAIP6, CASP10, PYCARD, S100A9, PDZK1, TNNT1, RND3, H1-2, SNCA, RNASE1, CLEC2B, AZGP1,
MMP3, CITED2, CYBA, THBS1, ADIRF, HOXC6, GPNMB, ATF3, SMPDL3A, INHBA, VCAM1, KLK5, DCN, GREM1, TPD52L1, TMEM158, HSPA2, NPY1R, FRZB, GAS1, AMDHD2, SCGB1D2, GBA3, SLC17A3, ESR1,
CTSK, HTRA1, SST, GAS6, LRRC15, ADGRG6, DUSP1, CXCL11, TCEAL9, ACTA1, ENPP1, ECM1, GADD45A, SLC27A2, CXCL12, SCGB2A1, RCAN1, BTG1, COL10A1, SLC38A1, FABP4, PDGFRL, EMX2, MFAP5, AMOTL2,
PCK1, TAGLN, CRYM, ZDHHC11, TOX3, CRYAB, PLK2, ANGPTL2, VNN1, SPON2, HTATIP2, BBOX1, CYP26B1, XIC, LY96, DPP4, COXFA4L2, NPY, TNNI1, GJA1, TSPAN12, TNNI2, CRCT1, ARPP19, ADM,
SLC38A2, TMEM176B, TPSAB1, MYH2, SERPINB2, PLA2G2A, HSD17B2, PKP2, CLEC3B, KHDRBS3, CLGN, CYB5A, RTN2, ANXA4, PDHX, TIMM22, PTK2B, DAB2, PLK1, EHF, BTF3P11, ASPN, LUM, MB, AOC1,
SCGB2A2, CGA, SDC1, SNAI2, H2BC5, OSR2, MUC2, PDLIM3, ELANE, SFRP4, SPINK4, TUFT1, MYL11, GMPR, RBFOX1, LACTB2, MTCL1, EEF1E1, TXNDC9, PRTN3, TRAPPC2L, RAP1GAP2, HBD, ACP5, CCN2,
TFF3, ESRP1, LXN, AGTR1, NAT1, GNG11, MMP11, HBB, HSBP1, ISG20, KRAS, TSPO, CCNG2, AK1, PTS, PCSK6, MEF2C, ADAMTS1, PROCR, EMC6, STEAP1, ASRGL1, TNNC2, ARMCX1, INSM1,
KLK6, COMMD8, EVI2A, CD36, KIAA0930, EPCAM, MBD1, PPP1R3C, TENT5C, CCL8, EAF2, RIDA, HOXD1, F2RL1, SLC16A6, RAPGEF5, COBLL1, SEMA6A, YRDC, LSM5, GUCY1A1, QDPR, PTP4A1, MYL2, FCGR2B,
KLK10, GULP1, TBC1D9, CTBP2, TMEM126B, SLC44A4, MYB, MBL2, C1QTNF3, PPP1R15A, FXYD2, UGT2A3, PRDX4, KLF11, IDO1, HPGDS, TGM1, NKG7, KLHL41, ANXA13, SPINT1, TNNT3, ENPEP, NDUFB5, TEX30,
LRP2, SUGCT, CKM, MYBPC2, FBLN2, ATP6V1G1, DEF8, CKS2, ECM2, STX3, CPA3, TUBB6, MAN1A1, GATA6, CPB1, TTN, SCGN, ACSM3, CASP1, SCAND1, THBS2, PDZK1IP1, MYL1
